# GSE232836_2_v_1_morphine_mouse

Organism: Mus musculus (genes given as human orthologs)
Source: Harmonizome dataset RummaGEO Drug Perturbation Signatures
Set type: drug perturbation
Association: gene-drug perturbation associations by differential expression of gene following drug perturbation
Measurement: gene expression by RNA-seq

h2o saline nucleus accumbens (brain) sex male bulk microbiome status normal vs abx saline nucleus accumbens (brain) sex male bulk microbiome status depleted (RummaGEO, )

Increased expression (3):
FZD4 KDM6B RAPGEF1

Decreased expression (13):
- CHMP5 (charged multivesicular body protein 5)
- UGT8 (UDP glycosyltransferase 8)
- GJB1 (gap junction protein beta 1)
- TMEM98 (transmembrane protein 98)
- CDC42EP1 (CDC42 effector protein 1)
- HSP90B1 (heat shock protein 90 beta family member 1)
- OLFML3 (olfactomedin like 3)
- LAMTOR4 (late endosomal/lysosomal adaptor, MAPK and MTOR activator 4)
- GATM (glycine amidinotransferase)
- INSC (INSC spindle orientation adaptor protein)
- CSF1R (colony stimulating factor 1 receptor)
- TRH (thyrotropin releasing hormone)
- TMEM278 (transmembrane protein 278)

Study: GSE232836
Link: https://rummageo.com/term-search?q=GSE232836
